Set: GSE220520 6 V 2 ETHANOL MOUSE
Species: Mus musculus
Database: Enrichr library RummaGEO DrugPerturbations 2025
Study: GSE220520
Set type: genes differentially expressed after treatment with a drug or compound
Resource: https://rummageo.com/

Up-regulated or higher (87):
A1cf, Ablim3, Acd, Adgrv1, Alg6, Arl2bp, Armc10, Arrdc1, Caprin2, Casp8, Ccdc184, Ccdc38, Ccdc88a, Ccnl1, CES3, Cln6, Copb1, Corin, Cp, Cracr2a, Cse1l, Cyb5r1, Cyp27a1, Dock10, Dppa2,
Dpysl2, Dsn1, E2f5, Egfr, Epb41l4b, Eps15, Fbxl17, Fbxl6, Fbxl8, Fhl1, Garin1a, H2ac19, Hadhb, Herc6, Hes1, Impa2, Inhba, Irf7, Isyna1, Itpka, Lepr, Lgals4, Lin9, Lpar2, Maged1,
Mkrn2, Mycl, Nae1, Neil2, Oxtr, Pabpc1, Pde6a, Plpp2, Pltp, Pnpla7, Poglut2, Ppp1r3c, Prdm8, Prss8, Prune2, Rad52, Rapgef4, Rnf39, Slc12a4, Slc25a36, Slc75a1, Socs2, Sod3, Sox18, Spx,
Stxbp6, Tbata, Tbx18, Tcf7, Tcf7l2, Tm9sf2, Tmem86a, Usp11, Utp14a, Vwa3a, Wnk3, Xbp1

Down-regulated or lower (143):
- Abat (4-aminobutyrate aminotransferase)
- Abcc4 (ATP-binding cassette, sub-family C member 4)
- Aco2 (aconitase 2, mitochondrial)
- Adam11 (a disintegrin and metallopeptidase domain 11)
- Adam9 (ADAM metallopeptidase domain 9)
- Adamts7 (ADAM metallopeptidase with thrombospondin type 1 motif 7)
- Adora1 (adenosine A1 receptor)
- Akr1d1 (aldo-keto reductase family 1, member D1)
- Aldh2 (aldehyde dehydrogenase 2, mitochondrial)
- Aldh4a1 (aldehyde dehydrogenase 4 family, member A1)
- Aldh5a1 (aldhehyde dehydrogenase family 5, subfamily A1)
- Aldh7a1 (aldehyde dehydrogenase family 7, member A1)
- Aldh8a1 (aldehyde dehydrogenase 8 family, member A1)
- Antxr2 (anthrax toxin receptor 2)
- Anxa6 (annexin A6)
- Apmap (adipocyte plasma membrane associated protein)
- Arl4a (ADP-ribosylation factor-like 4A)
- Arl6ip1 (ADP-ribosylation factor-like 6 interacting protein 1)
- Armh3 (armadillo-like helical domain containing 3)
- Ass1 (argininosuccinate synthetase 1)
- Bpnt1 (3'(2'), 5'-bisphosphate nucleotidase 1)
- Ca3 (carbonic anhydrase 3)
- Ccdc124 (coiled-coil domain containing 124)
- Ccdc85c (coiled-coil domain containing 85C)
- Cd1d1 (CD1d1 antigen)
- Cdc34 (cell division cycle 34)
- Cdkn1c (cyclin dependent kinase inhibitor 1C)
- Clpb (ClpB caseinolytic peptidase B)
- Cltb (clathrin light chain B)
- Cnpy3 (canopy FGF signaling regulator 3)
- Coq9 (coenzyme Q9)
- Cps1 (carbamoyl-phosphate synthetase 1)
- D2hgdh (D-2-hydroxyglutarate dehydrogenase)
- Dcaf11 (DDB1 and CUL4 associated factor 11)
- Dgcr2 (DiGeorge syndrome critical region gene 2)
- Dhrs11 (dehydrogenase/reductase 11)
- Dnaja1 (DnaJ heat shock protein family (Hsp40) member A1)
- Dnajc11 (DnaJ heat shock protein family (Hsp40) member C11)
- Dnajc14 (DnaJ heat shock protein family (Hsp40) member C14)
- Dop1b (DOP1 leucine zipper like protein B)
- Dync1i1 (dynein cytoplasmic 1 intermediate chain 1)
- Dynll2 (dynein light chain LC8-type 2)
- Ecsit (ECSIT signalling integrator)
- Edem1 (ER degradation enhancer, mannosidase alpha-like 1)
- Fam3a (FAM3 metabolism regulating signaling molecule A)
- Fam53c (family with sequence similarity 53, member C)
- Fbl (fibrillarin)
- Fez2 (fasciculation and elongation protein zeta 2)
- Fkbp4 (FK506 binding protein 4)
- Fkbp9 (FK506 binding protein 9)
- Flywch1 (FLYWCH-type zinc finger 1)
- Gcdh (glutaryl-Coenzyme A dehydrogenase)
- Gfm2 (G elongation factor, mitochondrial 2)
- Gga1 (golgi associated, gamma adaptin ear containing, ARF binding protein 1)
- Gls2 (glutaminase 2 (liver, mitochondrial))
- Gpat4 (glycerol-3-phosphate acyltransferase 4)
- Gtf2f1 (general transcription factor IIF, polypeptide 1)
- Haao (3-hydroxyanthranilate 3,4-dioxygenase)
- Hal (histidine ammonia lyase)
- Hexim1 (hexamethylene bis-acetamide inducible 1)
- Hnrnpf (heterogeneous nuclear ribonucleoprotein F)
- Ikbkb (inhibitor of kappaB kinase beta)
- Ildr2 (immunoglobulin-like domain containing receptor 2)
- Jmjd6 (jumonji domain containing 6)
- Kcnmb3 (potassium large conductance calcium-activated channel, subfamily M, beta member 3)
- Kynu (kynureninase)
- Larp1b (La ribonucleoprotein 1B)
- Lonp1 (lon peptidase 1, mitochondrial)
- Lrrc47 (leucine rich repeat containing 47)
- LTO1 (ABCE maturation factor)
- Maob (monoamine oxidase B)
- Mccc1 (methylcrotonoyl-Coenzyme A carboxylase 1 (alpha))
- Mims1 (mitochondrial inner membrane scaffold 1)
- Mme (membrane metallo endopeptidase)
- Psap (prosaposin)
- Mtfp1 (mitochondrial fission process 1)
- Mthfd1 (methylenetetrahydrofolate dehydrogenase (NADP+ dependent), methenyltetrahydrofolate cyclohydrolase, formyltetrahydrofolate synthase)
- Mul1 (mitochondrial ubiquitin ligase activator of NFKB 1)
- Nap1l4 (nucleosome assembly protein 1-like 4)
- Nos1ap (nitric oxide synthase 1 (neuronal) adaptor protein)
- Oaz1 (ornithine decarboxylase antizyme 1)
- Ociad2 (OCIA domain containing 2)
- Ormdl3 (ORM1-like 3 (S. cerevisiae))
- Os9 (amplified in osteosarcoma)
- Pacsin3 (protein kinase C and casein kinase substrate in neurons 3)
- Park7 (Parkinson disease (autosomal recessive, early onset) 7)
- Parp16 (poly (ADP-ribose) polymerase family, member 16)
- Pcca (propionyl-Coenzyme A carboxylase, alpha polypeptide)
- Pfkl (phosphofructokinase, liver, B-type)
- Plekhg7-ps1 (pleckstrin homology and RhoGEF domain containing G7, pseudogene 1)
- Pls3 (plastin 3 (T-isoform))
- Ppef1 (protein phosphatase with EF hand calcium-binding domain 1)
- Ppl (periplakin)
- Ppp5c (protein phosphatase 5, catalytic subunit)
- Prelid3a (PRELI domain containing 3A)
- Ptms (parathymosin)
- Rab13 (RAB13, member RAS oncogene family)
- Rab1a (RAB1A, member RAS oncogene family)
- Rasgrp2 (RAS, guanyl releasing protein 2)
- Rassf3 (Ras association (RalGDS/AF-6) domain family member 3)
- Rbm47 (RNA binding motif protein 47)
- Rdh16 (retinol dehydrogenase 16)
- Robo1 (roundabout guidance receptor 1)
- Rrp1 (ribosomal RNA processing 1)
- Rundc3a (RUN domain containing 3A)
- Sardh (sarcosine dehydrogenase)
- Scly (selenocysteine lyase)
- Sdha (succinate dehydrogenase complex, subunit A, flavoprotein (Fp))
- Sft2d2 (SFT2 domain containing 2)
- Shb (src homology 2 domain-containing transforming protein B)
- Skap2 (src family associated phosphoprotein 2)
- Slc22a7 (solute carrier family 22 (organic anion transporter), member 7)
- Slc25a15 (solute carrier family 25 (mitochondrial carrier ornithine transporter), member 15)
- Slc25a48 (solute carrier family 25, member 48)
- Slc39a4 (solute carrier family 39 (zinc transporter), member 4)
- Slc51b (solute carrier family 51, beta subunit)
- Slc9d1 (solute carrier family 9 member D1)
- Smap2 (small ArfGAP 2)
- Xdh (xanthine dehydrogenase)
- Sostdc1 (sclerostin domain containing 1)
- Suox (sulfite oxidase)
- Syt3 (synaptotagmin III)
- Tbc1d13 (TBC1 domain family, member 13)
- Terf2ip (telomeric repeat binding factor 2, interacting protein)
- Tfrc (transferrin receptor)
- Thumpd1 (THUMP domain containing 1)
- Tlcd2 (TLC domain containing 2)
- Tle3 (transducin-like enhancer of split 3)
- Tmem52 (transmembrane protein 52)
- Tnfrsf14 (tumor necrosis factor receptor superfamily, member 14 (herpesvirus entry mediator))
- Tpm2 (tropomyosin 2, beta)
- Triobp (TRIO and F-actin binding protein)
- Txnrd1 (thioredoxin reductase 1)
- Ubap1 (ubiquitin-associated protein 1)
- Ube2g2 (ubiquitin-conjugating enzyme E2G 2)
- Uroc1 (urocanase domain containing 1)
- Usp4 (ubiquitin specific peptidase 4)
- Vapb (vesicle-associated membrane protein, associated protein B and C)
- Vldlr (very low density lipoprotein receptor)
- Wdr74 (WD repeat domain 74)
- Ybx2 (Y box protein 2)
- Zfp830 (zinc finger protein 830)
- Zscan22 (zinc finger and SCAN domain containing 22)
